Organism: Homo sapiens
Source: Harmonizome dataset CMAP Signatures of Differentially Expressed Genes for Small Molecules
Set type: small molecule perturbation
Association: gene-small molecule associations by differential expression of gene following small molecule perturbation
Measurement: gene expression by microarray

Increased expression (100):
SARS2 HSF2BP MIER2 TAOK1 SRGAP3 ZER1 CRLF1 FGF6 PER1 LEFTY2 MT1H TRMT1 UBA7 SLC49A3 PMFBP1 NEK11 ZIC3 ADAM22 KDM4B CILP FBXO31 SCNN1B OCA2 IL6R LDB3
GRM7 SSX1 IRAK3 EFNB2 GABBR2 NRXN2 VAMP1 IL16 FRMD1 PPIL2 ACTN2 COL8A1 DGKA JADE2 RIN3 ARPIN ARMCX4 TBC1D8B VN1R1 GRK4 SYNE3 ARHGEF10 MEG3 NOP14-AS1 E2F4
ARSD ATP6V0A1 CLIC3 ELOA2 IL6 PSD4 CEMP1 C14orf93 SCNN1A RPS3A BMP4 PTGER3 ARVCF LINC00597 NINL MAP2K5 OR12D3 FAM53B RARG TAT NAV2 LRRFIP1 AFAP1 ADAMTS8 MYH14
ADH1B PLAT BTF3P11 CCDC7 NNMT HAP1 HPSE2 CA5B TMT1A ERN2 ZNF440 ZFP36L2 FLT1 CREBZF BCL2 CPLANE1 LAMA2 SYK SVIL LRP4 APAF1 MST1 RRN3P1 MMP25 ARG1

Decreased expression (98):
- ACADSB (acyl-CoA dehydrogenase short/branched chain)
- ADAMTS1 (ADAM metallopeptidase with thrombospondin type 1 motif 1)
- APOLD1 (apolipoprotein L domain containing 1)
- ASPSCR1 (ASPSCR1 tether for SLC2A4, UBX domain containing)
- BAG4 (BAG cochaperone 4)
- BANK1 (B cell scaffold protein with ankyrin repeats 1)
- BCKDHA (branched chain keto acid dehydrogenase E1 subunit alpha)
- BCL2A1 (BCL2 related protein A1)
- BEX1 (brain expressed X-linked 1)
- BRIP1 (BRCA1 interacting DNA helicase 1)
- BTBD8 (BTB domain containing 8)
- C1orf159 (chromosome 1 open reading frame 159)
- CATSPERZ (catsper channel auxiliary subunit zeta)
- CCNT1 (cyclin T1)
- CDH7 (cadherin 7)
- CIRSR (corepressor of RBPJ and splicing regulator)
- CPA4 (carboxypeptidase A4)
- CPED1 (cadherin like and PC-esterase domain containing 1)
- CSRNP3 (cysteine and serine rich nuclear protein 3)
- CTSO (cathepsin O)
- DCLRE1A (DNA cross-link repair 1A)
- DENND5B (DENN domain containing 5B)
- DEPTOR (DEP domain containing MTOR interacting protein)
- DIP2A (DIP2 acetate--CoA ligase A)
- EDIL3 (EGF like and discoidin domains 3)
- EHF (ETS homologous factor)
- EXOC5 (exocyst complex component 5)
- F3 (coagulation factor III, tissue factor)
- FBXL15 (F-box and leucine rich repeat protein 15)
- FBXO46 (F-box protein 46)
- FBXW7 (F-box and WD repeat domain containing 7)
- FRS2 (fibroblast growth factor receptor substrate 2)
- GMEB1 (glucocorticoid modulatory element binding protein 1)
- GPR3 (G protein-coupled receptor 3)
- H2AC11 (H2A clustered histone 11)
- HDHD3 (haloacid dehalogenase like hydrolase domain containing 3)
- HLX (H2.0 like homeobox)
- HOXA1 (homeobox A1)
- IFI44L (interferon induced protein 44 like)
- IKZF5 (IKAROS family zinc finger 5)
- JUNB (JunB proto-oncogene, AP-1 transcription factor subunit)
- KCNN1 (potassium calcium-activated channel subfamily N member 1)
- LINS1 (lines homolog 1)
- LYRM2 (LYR motif containing 2)
- MAGEH1 (MAGE family member H1)
- MANEA (mannosidase endo-alpha)
- MBTPS2 (membrane bound transcription factor peptidase, site 2)
- MMP1 (matrix metallopeptidase 1)
- MORC3 (MORC family CW-type zinc finger 3)
- MOXD1 (monooxygenase DBH like 1)
- NR3C2 (nuclear receptor subfamily 3 group C member 2)
- OASL (2'-5'-oligoadenylate synthetase like)
- OR7E47P (olfactory receptor family 7 subfamily E member 47 pseudogene)
- PACS1 (phosphofurin acidic cluster sorting protein 1)
- PAIP2B (poly(A) binding protein interacting protein 2B)
- PALMD (palmdelphin)
- PAX9 (paired box 9)
- PLA2G7 (phospholipase A2 group VII)
- PPP1R9A (protein phosphatase 1 regulatory subunit 9A)
- PRKG2 (protein kinase cGMP-dependent 2)
- PWAR5 (Prader Willi/Angelman region RNA 5)
- R3HCC1L (R3H domain and coiled-coil containing 1 like)
- RAC3 (Rac family small GTPase 3)
- RHPN1-AS1 (RHPN1 antisense RNA 1)
- RIGI (RNA sensor RIG-I)
- RP2 (RP2 activator of ARL3 GTPase)
- S100A3 (S100 calcium binding protein A3)
- SAYSD1 (SAYSVFN motif domain containing 1)
- SCML2 (Scm polycomb group protein like 2)
- SENP7 (SUMO specific peptidase 7)
- SLC12A8 (solute carrier family 12 member 8)
- SLC25A28 (solute carrier family 25 member 28)
- SLC2A8 (solute carrier family 2 member 8)
- SLC35F6 (solute carrier family 35 member F6)
- SLC46A3 (solute carrier family 46 member 3)
- SLITRK5 (SLIT and NTRK like family member 5)
- SMAD7 (SMAD family member 7)
- SMPDL3B (sphingomyelin phosphodiesterase acid like 3B)
- SPIN1 (spindlin 1)
- STAG3L4 (STAG3 cohesin complex component like 4 (pseudogene))
- TAF13 (TATA-box binding protein associated factor 13)
- TBL1XR1 (TBL1X/Y related 1)
- TBXAS1 (thromboxane A synthase 1)
- TENM4 (teneurin transmembrane protein 4)
- TESK1 (testis associated actin remodelling kinase 1)
- THBS3 (thrombospondin 3)
- TNKS2 (tankyrase 2)
- TRIM25 (tripartite motif containing 25)
- TRPS1 (transcriptional repressor GATA binding 1)
- ZBTB6 (zinc finger and BTB domain containing 6)
- ZNF215 (zinc finger protein 215)
- ZNF230 (zinc finger protein 230)
- ZNF254 (zinc finger protein 254)
- ZNF286A (zinc finger protein 286A)
- ZNF41 (zinc finger protein 41)
- ZNF668 (zinc finger protein 668)
- ZNF675 (zinc finger protein 675)
- ZNF711 (ZFX family zinc finger ZNF711)

Gene list: prednisolone-5101
